Gene list: LINC00959-ASO_G0237489_09-DEGs
Species: Homo sapiens
Database: Enrichr library FANTOM6 lncRNA KD DEGs
Set type: genes differentially expressed after knockdown, knockout, mutation or overexpression of the named gene
Resource: https://fantom.gsc.riken.jp/6/

Up-regulated or higher (8):
- TNFRSF11B (TNF receptor superfamily member 11b)
- COPS5 (COP9 signalosome subunit 5)
- FLRT3 (fibronectin leucine rich transmembrane protein 3)
- STIP1 (stress induced phosphoprotein 1)
- PLAT (plasminogen activator, tissue type)
- COIL (coilin)
- DPT (dermatopontin)
- SLCO4A1 (solute carrier organic anion transporter family member 4A1)

Down-regulated or lower (35):
AK1, ANO10, ARRB2, C10orf143, DDHD2, DIAPH1, EPB41, EPB41L2, HERC4, IMPA1, LARS2, LSAMP, MORN1, MYPN, NAA15, PCMT1, PDCD1LG2, PLGRKT, PRR11, PTGS2, SERPINE2, SIK3, SPAG5, SPIRE1, STRADA,
TBC1D15, TCF7L2, TCTN1, TENT2, TTBK2, UBASH3B, VGLL3, VPS29, ZCCHC14, ZFP41
